Organism: Homo sapiens
Source: Enrichr library LINCS L1000 Chem Pert Consensus Sigs
Set type: genes differentially expressed after treatment with a drug or compound
Resource: https://maayanlab.cloud/sigcom-lincs/#/Download

Up-regulated or higher (247):
CXADR, DNAJB9, WWC1, CALD1, SATB2, COL15A1, EGR3, MYO1B, OLFM4, ZFP36L2, LYN, SERP1, SELENOP, AGR2, FABP4, BSPRY, EHF, MARCKS, FRY, PLAT, PTGER4, IL1R1, STAP2, DCBLD2, NQO2,
SMARCD2, NCBP2, GJA1, CEBPD, AXIN1, DEFA5, SLC27A2, KRT23, AKR1C2, CSGALNACT1, KRT8, CARD10, HSPA13, GTF2I, DPYSL3, AGTR1, FKBP5, RARRES1, EREG, SLC4A4, PAPSS1, TMEM230, PSMG1, SMAP1, LXN,
AREG, LPAR6, SRM, KPNA4, SCGB2A2, CXCL1, CCNB1, HOMER2, RLN2, MCUR1, WLS, ERAP2, IFT57, AKR1C3, REG3A, CLDN8, G0S2, RHBDF1, CRISP3, ADIPOQ, SLCO4A1, EIF2S3, CES1, KLHL9, MUC1,
PDZK1IP1, EIF2AK1, SMAD3, PYCARD, DDAH1, HSD11B2, GALNT3, ECHDC3, REG1A, GSTZ1, CEACAM1, RAB4A, DUSP22, ELOVL5, HAT1, NR4A1, SCAMP1, POSTN, PLA2G4A, ITGA6, TMEM106B, HSPA6, PCNA, CFB, GSPT2,
JPT2, MMP12, CANX, ARHGEF6, UBE2G1, SRSF1, THY1, RPS6KA3, TBL1XR1, TPM1, DYRK3, RPS5, MGAM, ZMAT3, DIDO1, SGK1, GNAI1, LRRC8B, EFHC1, SEMA6A, OLA1, UBE2E3, SCML1, WIPI1, STIMATE,
AK4, S100A8, NUP133, SERPINA3, KRCC1, SC5D, ASPH, DEFB1, ALDH1A3, QPCT, SCUBE2, S100A10, TMC5, VTCN1, HNRNPA0, PCMTD2, BRD2, GPX2, SSR1, LIMK2, ACLY, BAX, KRT18, RAB5C, PCYOX1L,
CAMTA1, RNF167, CEMIP, SOX9, PTP4A1, ADIRF, DSP, TARBP1, TACSTD2, CACNA1D, MYO5C, AZGP1, NEBL, CXCR4, RAB15, CETN2, RRS1, ALOX5, CLDN7, PAWR, CYP4B1, SPTAN1, DDAH2, EPHA2, ATP11B,
DPEP1, MUC5AC, LAMP3, RRAD, EPCAM, RIPK4, TM4SF1, PLXNB2, SGPP1, KYAT3, REG1B, PAK2, SLC25A46, SPTBN1, NUDT3, OGT, CADM1, EIF5, LSM5, TFCP2L1, IL6ST, F13A1, SEC61G, MSRA, DUOX2,
CNN3, FNDC3B, NEDD9, MCL1, NFE2L3, DOCK4, PXDN, TRAM1, ECT2, TMPRSS2, IVNS1ABP, NT5DC2, SPRR3, TFF1, BPHL, ELF3, ERBB4, RUNX1, CCT8, FOSL2, CASP10, PSMD10, DMBT1, AUTS2, UBE2J1,
ALPL, TBC1D9, DVL3, STK39, YTHDF1, RBKS, DNAJA2, SERPINB1, CYP1B1, GALNT7, CLDN1, RPP40, SH3BP4, DAXX, COG5, SLC6A14, KRT19, CYB5A, F2RL1, VNN2, CSNK1E, ATP10B

Down-regulated or lower (244):
ADGRA3, ADH5, AFP, AHCYL2, AHNAK2, AHSP, AKAP7, ALAS2, AMIGO2, ANK2, APOBEC3B, APOC1, APOD, ARHGEF4, ASCL1, ASPA, ASRGL1, ASS1, ATF5, ATP10D, ATP2A2, ATP2B4, ATP6V1B2, ATP8A1, BAD,
BASP1, BCAM, BEX1, BEX3, BLVRB, BST2, BTNL8, C4BPA, CA12, CACNA2D2, CALCA, CALY, CAPN3, CAPRIN2, CCDC28B, CCNB2, CD320, CD58, CD8A, CDC20, CEBPA, CGA, CGRRF1, CHGB, CHRNA3,
CHRNA9, CLEC2B, CLEC3B, CLTB, CLU, COL16A1, COL17A1, COL4A5, COMMD8, COX7A1, CPB1, CPM, CPOX, CPS1, CPT1A, CX3CR1, CYB5R2, DCK, DCLK1, DCT, DLK1, DMTN, DNAJA3, ECH1, ELOVL1,
ENPP1, ENPP2, EPHA4, ESR1, FABP5, FASTKD5, FBLN5, FBXL7, FLNC, FN1, FNBP1, FOLR1, FRZB, FTH1, GAL, GATA2, GDPD5, GOLGA8H, GRIA2, GSTP1, GULP1, HAMP, HBD, HEATR1, HERPUD1,
HMGN5, HMOX1, HOXB2, HOXB6, HOXB7, IFI27, IFI6, IGF2R, IGLL1, IGSF1, IL13RA2, IL2RB, IPO13, ISCA1, ISG15, ITGAE, ITM2A, KAT2B, KAZN, KCNE4, KIF1A, LAMP5, LAPTM4B, LEF1, LGALS1,
LGALS3, LGALS3BP, LGALS8, LGR5, LIMA1, LPAR1, MAMLD1, MAOB, MAPKAPK2, MATN2, MCOLN1, MELK, METRN, MFAP2, MGP, MSX1, MT1E, MT1F, MT1G, MT1H, MT1HL1, MT1M, MTUS1, MYL6B, NDP,
NDRG4, NECTIN3, NEFH, NINJ2, NME6, NPTN, NPTX2, NPY, NR2F2, OAT, PAM, PBX1, PCDH7, PCK2, PCLAF, PCSK1, PDGFC, PDGFD, PFKM, PHACTR2, PHGDH, PIR, PLAGL1, PLEK2, PLEKHM1,
PLOD1, PMP22, PPARGC1A, PPP1R3C, PRDX2, PRKACB, PSD3, PSMD4, PTER, PTGDS, PTN, PTPRN2, QPRT, RAB29, RAP1GAP, RBP1, RET, RFX5, RGS16, RGS4, RHOF, RIMS3, RTN2, RXRA, S100A11,
S100P, SCG2, SCG5, SCGN, SELENOW, SERPINE2, SERPINF1, SEZ6L2, SFN, SH3BGR, SIDT2, SLC6A8, SLC75A1, SLC7A5, SMAD7, SNAP25, SNCA, SNX11, SORBS2, SPAG7, SRPX, SSH1, SST, STMN2, SUB1,
SUCO, TACC1, TCTA, TENM1, TENT5A, TIMM44, TIMP1, TMEM131L, TMEM158, TMEM45A, TNFAIP3, TNS1, TOX, TRAF1, TRAPPC3, TREM2, TUBA4A, UROD, ZBTB20

Gene set: Dihydrotestosterone
